BRD-K12762134_-666_MCF7_24.0_h_11.1_um
Homo sapiens, Harmonizome dataset LINCS L1000 CMAP Signatures of Differentially Expressed Genes for Small Molecules

Set type: small molecule perturbation
Association: gene-small molecule associations by differential expression of gene following small molecule perturbation
Measurement: gene expression by L1000 assay

Increased expression (29):
1060P11.3, BAMBI, CP, CPD, CYP1A1, CYP1B1, DDIT4, EPS8, H2AC6, H2BC21, IDH1, KYNU, LAMA3, MARCKSL1, MGP, NAMPT, NQO1, NRIP1, PDGFD, RAP1GAP, SOX4, ST3GAL5, TIPARP, TKT, TSC22D1,
TSKU, TXNRD1, VAT1, WFDC2

Decreased expression (8):
- DHRS2 (dehydrogenase/reductase 2)
- FHL2 (four and a half LIM domains 2)
- HSP90B1 (heat shock protein 90 beta family member 1)
- IFITM3 (interferon induced transmembrane protein 3)
- ODC1 (ornithine decarboxylase 1)
- PGC (progastricsin)
- POLR2L (RNA polymerase II, I and III subunit L)
- RGS4 (regulator of G protein signaling 4)
